Gene set: Genes Down-Regulated By 3.2 Mg/Kg PDE10A Inhibitor In Cortex Of HdhQ175 Mice GSE89505
Species: Homo sapiens
Database: Enrichr library HDSigDB Human 2021
Study: GSE89505
Set type: gene signatures collected for Huntington's disease research
Resource: https://www.hdinhd.org/

Genes (83):
- FAM187B (family with sequence similarity 187 member B)
- CFAP161 (cilia and flagella associated protein 161)
- MIR3074 (microRNA 3074)
- TTLL6 (tubulin tyrosine ligase like 6)
- OTOG (otogelin)
- SACK1G (scaffolding CK1 anchoring protein G)
- SCAND1 (SCAN domain containing 1)
- TPSB2 (tryptase beta 2)
- DEFB128 (defensin beta 128)
- DNAAF6 (dynein axonemal assembly factor 6)
- CHST13 (carbohydrate sulfotransferase 13)
- ILDR1 (immunoglobulin like domain containing receptor 1)
- CES2 (carboxylesterase 2)
- CARD14 (caspase recruitment domain family member 14)
- BHLHE23 (basic helix-loop-helix family member e23)
- HS3ST6 (heparan sulfate-glucosamine 3-sulfotransferase 6)
- ZNF771 (zinc finger protein 771)
- LBHD2 (LBH domain containing 2)
- ADGRE4P (adhesion G protein-coupled receptor E4, pseudogene)
- CMA1 (chymase 1)
- IFNE (interferon epsilon)
- ESR2 (estrogen receptor 2)
- SMIM33 (small integral membrane protein 33)
- PRSS27 (serine protease 27)
- PRG2 (proteoglycan 2, pro eosinophil major basic protein)
- IGLV4-60 (immunoglobulin lambda variable 4-60)
- DMRTA2 (DMRT like family A2)
- TPTE2 (transmembrane phosphoinositide 3-phosphatase and tensin homolog 2)
- RBX1 (ring-box 1)
- STX11 (syntaxin 11)
- KIF18B (kinesin family member 18B)
- TPSAB1 (tryptase alpha/beta 1)
- TEKT3 (tektin 3)
- MPIG6B (megakaryocyte and platelet inhibitory receptor G6b)
- CSTA (cystatin A)
- TMPRSS11A (transmembrane serine protease 11A)
- CREB3L3 (cAMP responsive element binding protein 3 like 3)
- IGLV4-3 (immunoglobulin lambda variable 4-3)
- RMRP (RNA component of mitochondrial RNA processing endoribonuclease)
- WDR20 (WD repeat domain 20)
- SERPINA1 (serpin family A member 1)
- PINLYP (phospholipase A2 inhibitor and LY6/PLAUR domain containing)
- TMEM217B (transmembrane protein 217B)
- IGLV4-69 (immunoglobulin lambda variable 4-69)
- NKPD1 (NTPase KAP family P-loop domain containing 1)
- COX6C (cytochrome c oxidase subunit 6C)
- VAX1 (ventral anterior homeobox 1)
- SLFN14 (schlafen family member 14)
- PABPN1L (PABPN1 like, cytoplasmic)
- FBXL7 (F-box and leucine rich repeat protein 7)
- MMP8 (matrix metallopeptidase 8)
- POLE2 (DNA polymerase epsilon 2, accessory subunit)
- H2BC13 (H2B clustered histone 13)
- SKOR1 (SKI family transcriptional corepressor 1)
- GPX2 (glutathione peroxidase 2)
- SGCG (sarcoglycan gamma)
- LORICRIN (loricrin cornified envelope precursor protein)
- TPTE (transmembrane phosphatase with tensin homology)
- TMEM217 (transmembrane protein 217)
- LACTBL1 (lactamase beta like 1)
- ADAMDEC1 (ADAM like decysin 1)
- RAB38 (RAB38, member RAS oncogene family)
- ALDH3A1 (aldehyde dehydrogenase 3 family member A1)
- ART2BP (ADP-ribosyltransferase 2B, pseudogene)
- MBOAT4 (membrane bound ghrelin O-acyltransferase MBOAT4)
- ZNF709 (zinc finger protein 709)
- ZCCHC13 (zinc finger CCHC-type containing 13)
- H2BC5 (H2B clustered histone 5)
- SHBG (sex hormone binding globulin)
- STKLD1 (serine/threonine kinase like domain containing 1)
- EDA2R (ectodysplasin A2 receptor)
- SPPL2C (signal peptide peptidase like 2C)
- FCRLB (Fc receptor like B)
- SLCO1A2 (solute carrier organic anion transporter family member 1A2)
- HOXD1 (homeobox D1)
- ACP3 (acid phosphatase 3)
- NTNG1 (netrin G1)
- RNF183 (ring finger protein 183)
- FMO4 (flavin containing dimethylaniline monoxygenase 4)
- GLIPR1 (GLI pathogenesis related 1)
- PSMB11 (proteasome subunit beta 11)
- TAS1R2 (taste 1 receptor member 2)
- MC2R (melanocortin 2 receptor)
